# Cd161 Tconv Share Modified GSE86452 1

Organism: Homo sapiens
Source: Enrichr library RNAseq Automatic GEO Signatures Human
Set type: genes differentially expressed between conditions of a GEO RNA-seq study

Up-regulated or higher (250):
ABCB1, ACSL6, ADAM23, ADAMTS7P1, ADGRE1, AGK, AKR1B1, AKT3, ALOX5, ALPK1, AMPD3, ANK3, ANKRD29, APPL1, ARHGAP26, ARL2BP, ARMH1, ARRB2, ATM, AZIN2, B4GALNT4, B4GALT6, BCR, BCRP2, BRSK1,
BTLA, C11orf65, C16orf54, C1GALT1, CAMK1D, CASD1, CASP10, CCDC112, CCND3, CD200R1, CD40LG, CD96, CDC14A, CDHR1, CDK6, CERS6, CES4A, CHD7, CISH, CLIP4, CLNS1A, CMPK1, COA1, COL6A2, CPLANE1,
CR1, CRBN, CUX1, DENND5A, DIPK1A, DMXL2, DOCK10, DOCK9, DOK4, DPP4, DPY19L4, DSTNP1, DTX4, DUSP14, DYNC2LI1, DYNLT3, EEF1A1, EEF1A1P13, EFHC2, ENPP5, ERAP1, FAH, FAM171A1, FAM231D, FAM3C,
FAM91A3P, FKBP5, FLOT1, FNDC10, FOXJ3, GALNT11, GALNT12, GIMAP5, GLB1L2, GLUL, GNPDA1, GOLGA3, GOLGA8J, GOLGA8N, GPR150, GREM2, GSAP, GZMM, HDAC11, HEG1, HGSNAT, HIPK2, HYI, ID2, IFITM1,
IFT54, IL7R, INPP4A, IPO7, IRAG2, ITGA1, ITGA5, ITM2B, KCTD3, LGALS3BP, LINS1, LRRC46, LYSMD2, MAGEE1, MAGI3, MAGT1, MAP9, MAPRE3, MARVELD1, MATK, MBNL1, MBNL3, MCTP2, MFAP3L, MGAT4A,
MID2, MPP7, MRPL24, MSANTD3, MSTO1, MTAP, N4BP2, NBPF19, NDST1, NELL2, NEO1, NFIA, NFKB1, NLRP3, NLRP6, NR3C2, NUCB2, OSTC, PARP11, PARP8, PCGF5, PDIA5, PDZD4, PFN2, PHF2P2,
PIANP, PIM1, PITPNC1, PLAC8, PLCL2, PLXNA4, POGK, PPM1L, PRKCE, PRMT2, PTPN12, RAB27B, RAP1B, RASGRF2, RBFA, RBMS1, REPS1, RNF130, RNF157, RP11-382A20.3, RP11-632K20.7, RPL23A, RPL36A, RPL7A, RPLP0,
RPSA, RRAGD, RUFY3, SATB1, SBF2, SCD, SCML4, SECTM1, SLC25A30, SLC30A4, SLC36A4, SLC39A8, SMIM14, SMIM3, SMURF2, SNTB1, SOCS2, SOS2, SPEF2, SSBP3, SSX2IP, ST3GAL1, ST3GAL5, ST6GALNAC1, STAT4,
STIM2, STK17A, STK26, STT3B, STX3, STXBP1, SUPT3H, SVIL, TANC2, TC2N, TENM1, TGFA, THEMIS, TLR1, TMEM150A, TMEM170B, TMEM229B, TMEM71, TMOD2, TPM2, TRAT1, TRDMT1, TRIM44, TSHZ1, TSPAN18,
TTC16, UBE2E3, ULK2, UPP1, VGLL4, WDR41, WDR82, WDSUB1, WNT1, WNT10B, WNT7A, WWC2, XBP1, ZBTB44, ZDHHC2, ZFYVE9, ZNF121, ZNF219, ZNF280B, ZNF41, ZNF438, ZNF618, ZNF652, ZNF827, ZSWIM5

Down-regulated or lower (250):
ABCC1, ABHD11, ACOT2, ACTA2, ADPRH, AHRR, AKR1C6P, ALDH1L2, ANXA11, ARHGAP11B, ARHGAP31, ARID3B, ARID5B, ASPM, ATP8B2, ATXN7L1, B4GALT3, BACE1, BARD1, BASP1, BCAS2P2, BFSP2, BIRC3, BLM, BRCA2,
BRIP1, BUB1, C10orf67, CACNB2, CARD9, CARHSP1, CASK, CCM2, CCNB2, CCNDBP1, CCNG2, CCR10, CCR3, CCR4, CCR8, CD80, CDC20, CDHR3, CDK14, CENPE, CENPF, CEP164, CEP55, CERT1, CH507-9B2.1,
CHDH, CHST7, CIT, CLNK, CMTM7, CNTNAP1, CORO2A, CREG2, CSF2RB, CTLA4, CTSA, DCP1B, DDB2, DENND10, DEPDC1B, DMWD, DNAH8, DOCK6, DOK2, DUSP10, DUSP4, E2F2, EPN2, EZH2, F5,
FAM110A, FAM110C, FANK1, FBH1, FBXW10B, FCHSD1, FCRL3, FIRRM, FLVCR2, FOXP3, FXYD1, GBP2, GJB6, GK, GLCE, GLRX, GPR155, GPR19, GRAMD4, HACD1, HAPLN3, HDAC4, HDAC9, HELLS, HELZ2,
HLA-DQB1, HMCN1, HMGB2, HNRNPA1P21, HPGD, HPSE, HS3ST3B1, ICA1, IFIT3, IFNAR2, IGHM, IKZF2, IL2RA, INPP5F, IRAK3, IRF4, ITIH4, KCNN4, KLHL22, KNL1, LAYN, LDLRAD4, LETM2, LFNG, LGALS9,
LINC02694, LMCD1, LMNB1, LRRC2, LRRC32, MAPK13, MAST4, MCM5, MED15, MEOX1, MFGE8, MGST2, MKI67, MRC1, MRPL41, MYL6B, MYO5C, NATD1, NCAPH, NEBL, NF1, NINJ2, NSUN6, NUSAP1, OAS1,
PACS1, PALM2AKAP2, PARP12, PECR, PELI1, PGM2L1, PHF19, PHF7, PHLPP1, PIH1D1, PLCH2, PLS3, POU2F2, PRDM8, PRXL2B, PSD3, PTTG1, PYM1, R3HDM4, RAB33A, RASGRP4, RFFL, RNASEH2B, RNF214, RP11-385D13.1,
RP3-449O17.1, RTKN2, RTN4, RYR1, SAMHD1, SAT1, SELP, SEMA3G, SGMS1, SGPP1, SGPP2, SHMT2, SLC16A1, SLC1A1, SLC1A4, SLC43A1, SLC8A1, SLC9A7, SMC6, SMIM35, SNRNP35, SNX20, SPATS2L, SPSB1, SRGAP3,
ST8SIA6, STAM, STRIP2, SUOX, SVBP, TBC1D27P, TBC1D4, TCF19, TFRC, TIGIT, TMEM120A, TMEM169, TMPRSS13, TMPRSS6, TMT1A, TNFRSF19, TNFRSF8, TNFRSF9, TOM1, TOR4A, TOX, TOX2, TRAF1, TRAF3IP2, TRAV1-1,
TRAV3, TRAV6, TRBV20-1, TRBV27, TRBV7-6, TRBV7-8, TRIB1, TRIM16, TRIO, TSHR, TUFT1, TULP4, UBALD1, UBL3, VAV3, VDR, WNT10A, YPEL2, ZBTB24, ZBTB32, ZC3H12C, ZC3H12D, ZNF367, ZNF821, ZYX

Study: GSE86452
